# mephenytoin-6158

Organism: Homo sapiens
Source: Harmonizome dataset CMAP Signatures of Differentially Expressed Genes for Small Molecules
Set type: small molecule perturbation
Association: gene-small molecule associations by differential expression of gene following small molecule perturbation
Measurement: gene expression by microarray

Increased expression (100):
ACSL6, ADAMTS12, ADAMTSL4, ADORA1, AFDN, AFDN-DT, AP1M2, APOD, ASIC4, ASPHD1, BRF1, CCDC33, CCR8, CD40, CD6, CDK10, CEACAM21, CEACAM3, CEP135, CHRNA3, CHRNA4, CHRNG, CLEC10A, CLTA, CNKSR1,
CTSZ, CYP4F2, DHRS7, DSCAM, DSTYK, EN1, ENPEP, EPN2, FARP1, FERMT1, FOLH1, FUT6, GAB1, GPC1, GPR137, GRM1, H2AC13, HEG1, HSD17B14, HTR1F, ICOS, IL3RA, IL5RA, INHBA, ITGB3,
KLK8, LIMK1, LRRC75B, MAGEA12, MED25, MLH3, MTA1, MYCL, MYRF, NDUFB7, NTRK1, OR1D2, PARP3, PHOX2A, PNMA3, POSTN, PPIC, PRKACG, PRKCH, PRSS12, RASGRF1, RASL12, RCAN2, REC8, RPS28,
RUNDC3A, RUNX1, SAA3P, SERPINB13, SGPL1, SLC19A3, SLC1A3, SLCO1A2, SNCG, SPTBN5, SRPK3, TAAR3P, TACC2, TFPI, TLR5, TM2D1, TNFRSF25, TNXB, TRAT1, TRD, TSPAN4, TTC38, WDR1, WWC1, ZMIZ2

Decreased expression (100):
- PDPR (pyruvate dehydrogenase phosphatase regulatory subunit)
- HP (haptoglobin)
- H4C4 (H4 clustered histone 4)
- RHOBTB2 (Rho related BTB domain containing 2)
- ZNF428 (zinc finger protein 428)
- RFPL3 (ret finger protein like 3)
- SCGB2A2 (secretoglobin family 2A member 2)
- ZBTB22 (zinc finger and BTB domain containing 22)
- GPX2 (glutathione peroxidase 2)
- MAK (male germ cell associated kinase)
- H2AC14 (H2A clustered histone 14)
- CRY2 (cryptochrome circadian regulator 2)
- GABRB2 (gamma-aminobutyric acid type A receptor subunit beta2)
- PLS1 (plastin 1)
- IL12RB1 (interleukin 12 receptor subunit beta 1)
- CIAO3 (cytosolic iron-sulfur assembly component 3)
- TEX15 (testis expressed 15, meiosis and synapsis associated)
- KCNS1 (potassium voltage-gated channel modifier subfamily S member 1)
- PPP1R13B (protein phosphatase 1 regulatory subunit 13B)
- KAT2A (lysine acetyltransferase 2A)
- CHST8 (carbohydrate sulfotransferase 8)
- CCDC9 (coiled-coil domain containing 9)
- IFT56 (intraflagellar transport 56)
- ZBED8 (zinc finger BED-type containing 8)
- ALG12 (ALG12 alpha-1,6-mannosyltransferase)
- RHBDF1 (rhomboid 5 homolog 1)
- MAGEH1 (MAGE family member H1)
- SPATA2L (spermatogenesis associated 2 like)
- SHPK (sedoheptulokinase)
- TUFT1 (tuftelin 1)
- DUSP8 (dual specificity phosphatase 8)
- TRPV2 (transient receptor potential cation channel subfamily V member 2)
- ZNF701 (zinc finger protein 701)
- TGFBR3 (transforming growth factor beta receptor 3)
- AQP9 (aquaporin 9)
- TUBB2A (tubulin beta 2A class IIa)
- GPR21 (G protein-coupled receptor 21)
- TRAPPC14 (trafficking protein particle complex subunit 14)
- PNOC (prepronociceptin)
- ZNF695 (zinc finger protein 695)
- IL1RAPL2 (interleukin 1 receptor accessory protein like 2)
- RWDD2A (RWD domain containing 2A)
- CBX4 (chromobox 4)
- BIRC3 (baculoviral IAP repeat containing 3)
- LOC730101 (uncharacterized LOC730101)
- FBXL7 (F-box and leucine rich repeat protein 7)
- CLEC2D (C-type lectin domain family 2 member D)
- GADD45G (growth arrest and DNA damage inducible gamma)
- BMAL2 (basic helix-loop-helix ARNT like 2)
- STEAP1 (STEAP family member 1)
- RTL8A (retrotransposon Gag like 8A)
- H3C8 (H3 clustered histone 8)
- DYNC2H1 (dynein cytoplasmic 2 heavy chain 1)
- RAP1GAP2 (RAP1 GTPase activating protein 2)
- IFI44L (interferon induced protein 44 like)
- PCDHGB5 (protocadherin gamma subfamily B, 5)
- ZNF354A (zinc finger protein 354A)
- RSPH14 (radial spoke head 14 homolog)
- PGP (phosphoglycolate phosphatase)
- ACAD10 (acyl-CoA dehydrogenase family member 10)
- ARRB1 (arrestin beta 1)
- DNAJC1 (DnaJ heat shock protein family (Hsp40) member C1)
- SPATA1 (spermatogenesis associated 1)
- CELP (carboxyl ester lipase pseudogene)
- CD3D (CD3 delta subunit of T-cell receptor complex)
- GCH1 (GTP cyclohydrolase 1)
- CRMP1 (collapsin response mediator protein 1)
- RBFOX1 (RNA binding fox-1 homolog 1)
- MNX1 (motor neuron and pancreas homeobox 1)
- TMEM140 (transmembrane protein 140)
- GSTZ1 (glutathione S-transferase zeta 1)
- APOBEC1 (apolipoprotein B mRNA editing enzyme catalytic subunit 1)
- FHIP2B (FHF complex subunit HOOK interacting protein 2B)
- GNL3LP1 (G protein nucleolar 3 like pseudogene 1)
- SCAI (suppressor of cancer cell invasion)
- FLRT2 (fibronectin leucine rich transmembrane protein 2)
- NR1H3 (nuclear receptor subfamily 1 group H member 3)
- SNX29P2 (sorting nexin 29 pseudogene 2)
- PLP1 (proteolipid protein 1)
- C6orf47 (chromosome 6 open reading frame 47)
- P2RY11 (purinergic receptor P2Y11)
- GJA8 (gap junction protein alpha 8)
- H4C1 (H4 clustered histone 1)
- SCG5 (secretogranin V)
- CRABP2 (cellular retinoic acid binding protein 2)
- TNFRSF8 (TNF receptor superfamily member 8)
- ZIC3 (Zic family zinc finger 3)
- CDHR2 (cadherin related family member 2)
- CLIP2 (CAP-Gly domain containing linker protein 2)
- ZFYVE16 (zinc finger FYVE-type containing 16)
- USB1 (U6 snRNA biogenesis phosphodiesterase 1)
- TRAIP (TRAF interacting protein)
- PIK3R2 (phosphoinositide-3-kinase regulatory subunit 2)
- NT5M (5',3'-nucleotidase, mitochondrial)
- INF2 (inverted formin 2)
- AKTIP (AKT interacting protein)
- MTHFSD (methenyltetrahydrofolate synthetase domain containing)
- BBOF1 (basal body orientation factor 1)
- CTRL (chymotrypsin like)
- CHMP6 (charged multivesicular body protein 6)
